CPC004 HCC515 6H-mephentermine sulfate-10.0
Homo sapiens, Enrichr library LINCS L1000 Chem Pert

Set type: genes differentially expressed after treatment with a drug or compound
Resource: https://clue.io/

Up-regulated or higher (87):
- AAGAB (alpha and gamma adaptin binding protein)
- ACBD3 (acyl-CoA binding domain containing 3)
- ACTL7A (actin like 7A)
- ATP1B1 (ATPase Na+/K+ transporting subunit beta 1)
- BAG3 (BAG cochaperone 3)
- CA14 (carbonic anhydrase 14)
- CAPG (capping actin protein, gelsolin like)
- CAST (calpastatin)
- CCND2 (cyclin D2)
- CD63 (CD63 molecule)
- CDH3 (cadherin 3)
- CERK (ceramide kinase)
- CHAC1 (ChaC glutathione specific gamma-glutamylcyclotransferase 1)
- CLCNKB (chloride voltage-gated channel Kb)
- CNOT4 (CCR4-NOT transcription complex subunit 4)
- COL4A3 (collagen type IV alpha 3 chain)
- CPD (carboxypeptidase D)
- CROCCP3 (CROCC pseudogene 3)
- DKFZP434A062 (uncharacterized LOC26102)
- DTX2 (deltex E3 ubiquitin ligase 2)
- DYNLT3 (dynein light chain Tctex-type 3)
- EHBP1 (EH domain binding protein 1)
- ELOVL6 (ELOVL fatty acid elongase 6)
- ENDOU (endonuclease, poly(U) specific)
- EPHX2 (epoxide hydrolase 2)
- FSD1 (fibronectin type III and SPRY domain containing 1)
- FTSJ1 (FtsJ RNA 2'-O-methyltransferase 1)
- GCLC (glutamate-cysteine ligase catalytic subunit)
- GNAT1 (G protein subunit alpha transducin 1)
- HSP90B1 (heat shock protein 90 beta family member 1)
- HUS1 (HUS1 checkpoint clamp component)
- IDS (iduronate 2-sulfatase)
- IDUA (alpha-L-iduronidase)
- IER3 (immediate early response 3)
- IGHM (immunoglobulin heavy constant mu)
- IGHMBP2 (immunoglobulin mu DNA binding protein 2)
- IL16 (interleukin 16)
- IPO9 (importin 9)
- ITGBL1 (integrin subunit beta like 1)
- JAG2 (jagged canonical Notch ligand 2)
- KCNK5 (potassium two pore domain channel subfamily K member 5)
- KDM6A (lysine demethylase 6A)
- KIF22 (kinesin family member 22)
- KLHL9 (kelch like family member 9)
- KTN1 (kinectin 1)
- L1CAM (L1 cell adhesion molecule)
- LIMCH1 (LIM and calponin homology domains 1)
- LIN7A (lin-7 cell polarity scaffold A)
- LOX (lysyl oxidase)
- LRP2 (LDL receptor related protein 2)
- MACF1 (microtubule actin crosslinking factor 1)
- MAPK1IP1L (mitogen-activated protein kinase 1 interacting protein 1 like)
- MAU2 (MAU2 sister chromatid cohesion factor)
- MLEC (malectin)
- MPP3 (MAGUK p55 scaffold protein 3)
- MYCBP2 (MYC binding protein 2)
- NCR1 (natural cytotoxicity triggering receptor 1)
- NEUROD6 (neuronal differentiation 6)
- NPEPL1 (aminopeptidase like 1)
- NR4A3 (nuclear receptor subfamily 4 group A member 3)
- NRG1 (neuregulin 1)
- NRXN2 (neurexin 2)
- PGAM1 (phosphoglycerate mutase 1)
- PHKA1 (phosphorylase kinase regulatory subunit alpha 1)
- PKLR (pyruvate kinase L/R)
- PNLIPRP2 (pancreatic lipase related protein 2 (gene/pseudogene))
- PPP2R5D (protein phosphatase 2 regulatory subunit B'delta)
- PTPRC (protein tyrosine phosphatase receptor type C)
- REEP4 (receptor accessory protein 4)
- RELB (RELB proto-oncogene, NF-kB subunit)
- RPA1 (replication protein A1)
- RREB1 (ras responsive element binding protein 1)
- S100A13 (S100 calcium binding protein A13)
- SEC63 (SEC63 protein translocation regulator)
- SERPINA6 (serpin family A member 6)
- SYNRG (synergin gamma)
- TAPBPL (TAP binding protein like)
- TAX1BP1 (Tax1 binding protein 1)
- TBC1D1 (TBC1 domain family member 1)
- TFCP2 (transcription factor CP2)
- TJAP1 (tight junction associated protein 1)
- USP15 (ubiquitin specific peptidase 15)
- WASHC3 (WASH complex subunit 3)
- WASHC4 (WASH complex subunit 4)
- XRCC4 (X-ray repair cross complementing 4)
- YME1L1 (YME1 like 1 ATPase)
- ZNF451 (zinc finger protein 451)

Down-regulated or lower (37):
- ERAP1 (endoplasmic reticulum aminopeptidase 1)
- BBX (BBX high mobility group box domain containing)
- REX1BD (required for excision 1-B domain containing)
- TFDP1 (transcription factor Dp-1)
- EIF4A1 (eukaryotic translation initiation factor 4A1)
- FOXG1 (forkhead box G1)
- ARFRP1 (ARF related protein 1)
- ASGR2 (asialoglycoprotein receptor 2)
- ENSA (endosulfine alpha)
- APOC4 (apolipoprotein C4)
- FZD1 (frizzled class receptor 1)
- ALG6 (ALG6 alpha-1,3-glucosyltransferase)
- HFE (homeostatic iron regulator)
- BAHD1 (bromo adjacent homology domain containing 1)
- BCLAF1 (BCL2 associated transcription factor 1)
- ABLIM1 (actin binding LIM protein 1)
- CNTNAP1 (contactin associated protein 1)
- HADHB (hydroxyacyl-CoA dehydrogenase trifunctional multienzyme complex subunit beta)
- ATP6V0A2 (ATPase H+ transporting V0 subunit a2)
- LRP10 (LDL receptor related protein 10)
- GOLPH3 (golgi phosphoprotein 3)
- BTBD7 (BTB domain containing 7)
- DHRS2 (dehydrogenase/reductase 2)
- GABRP (gamma-aminobutyric acid type A receptor subunit pi)
- AKR1C1 (aldo-keto reductase family 1 member C1)
- KCNJ5 (potassium inwardly rectifying channel subfamily J member 5)
- NRCAM (neuronal cell adhesion molecule)
- ACTL8 (actin like 8)
- ZNF862 (zinc finger protein 862)
- C6orf62 (chromosome 6 open reading frame 62)
- CD24 (CD24 molecule)
- CHKA (choline kinase alpha)
- NTRK2 (neurotrophic receptor tyrosine kinase 2)
- ADCY2 (adenylate cyclase 2)
- LYRM1 (LYR motif containing 1)
- HHEX (hematopoietically expressed homeobox)
- ADGRB3 (adhesion G protein-coupled receptor B3)
